Gene set: Eed KO mouse GSE49305 sample 1481
Species: Mus musculus
Database: Enrichr library Gene Perturbations from GEO
Study: GSE49305
Set type: genes differentially expressed after knockdown, knockout, mutation or overexpression of the named gene
Resource: http://www.ncbi.nlm.nih.gov/geo/

Up-regulated or higher (417):
A2m, Aak1, Abca5, Abcb1a, Abcg2, Acat1, Acp3, Acss1, Ahnak, AI607873, Aldh6a1, Alox15, Antxr2, Anxa1, Anxa2, Anxa3, Anxa4, Apobec2, Arhgap29, Arhgdib, Arl14epl, Arrdc4, As3mt, Atp2b4, AU015836,
AU018091, AW551984, B3galnt1, Barx1, Bbx, Bche, Bgn, Bin2, Bmi1, Bmp2, Bmp4, C1s1, C330024D21Rik, C77370, Ca2, Ca8, Calb2, Calcoco2, Calhm5, Capn6, Cav1, Ccdc122, Ccdc3, Ccn1, Ccnd2,
Cd109, Cd34, Cd55, Cd9, Cdh11, Cdhr1, Cdkn2a, Cdx2, Cdyl2, Ceacam1, Cfap144, Cfap47, Colec12, Cpeb1, Cpne5, Crabp1, Cth, Ctsc, Cubn, Cyp2j6, Cysltr1, Dab2, Dact1, Dazl, Dcaf12l1,
Dcn, Ddx3y, Dgat2, Dnmt3l, Dppa5a, Dusp9, Dynlt2a3, Ebf1, Ecscr, Edn1, Efemp1, Efhc1, Egfr, Egr2, Eif1ad6, Eif1ad7, Eif2s3y, Elf3, Emp1, En2, Entrep1, Epas1, Ephx2, Esrrb, Exoc6b,
F5, Fam221a, Fam81a, Fbxo15, Fgf10, Fgfbp1, Flrt2, Fmr1nb, Folr1, Foxa1, Foxc1, Foxd1, Frk, Fstl1, Gadd45a, Gask1b, Gata3, Gata6, Gbp2, Gbp2b, Gbp3, Gbp4, Gbp7, Gbx2, Gem,
Gfra1, Ghr, Gjb3, Glis3, Glrx, Gm10351, Gm15085, Gm2237, Gnai1, Gpc3, Gpnmb, Gpr50, Gprc5a, Greb1l, Grem1, Grhl3, Gsap, Gstk1, H19, H2ac1, H60b, Hapln1, Hebp1, Hmga2, Hoxa1,
Hoxc8, Hoxc9, Hoxd10, Hoxd11, Hoxd13, Hsd17b14, Htra1, Id4, Ifitm1, Igdcc3, Igf2, Igf2bp2, Igfbp3, Igfbp7, Il13ra1, Immt, Impact, Inpp5d, Jam2, Kat6b, Kcnip3, Kctd12b, Kdm3a, Kirrel1, Kit,
Kitl, Klf10, Klf4, Klhl13, Klk1b22, Lama1, Lgals3, Lhx2, Liph, Lipo1, Lncenc1, Lpar1, Lpl, Lrpap1, Lrrc15, Ltb, Ly6a, M1ap, Mael, Magea9, Mageb16-ps1, Magec2, Magohb, Mcc, Meis1,
Meis2, Mest, Mir675, Mlf1, Mllt3, Mmd, Mme, Mmp13, Mmp3, Mmrn2, Mob1a, Mogat2, Morc1, Morc4, Mov10, Mpc1, Mylpf, Mymx, Myof, Naa11, Nanog, Nat8f4, Nckap1l, Ndnf, Ndrg1,
Necab1, Nid1, Nkain4, Npy, Nr5a2, Nrk, Nrn1, Nrp2, Nuak1, Nudt4, Nup62cl, Nxf7, Nxt2, Oas1a, Or8c15, Paip2b, Papss2, Parp12, Parp14, Pax6, Pcolce, Pcsk1, Pdcd4, Pde10a, Pde2a,
Pde8a, Pdgfa, Pdgfra, Peg10, Peg3, Pfkp, Phf11d, Piezo2, Pik3r1, Pim1, Pknox2, Pla2g1b, Pla2g4e, Pla2g7, Plagl1, Plaur, Plcd1, Plet1, Plin2, Ccn3, Plxnd1, Pnma5, Pole4, Porcn, Ppp4r4,
Pramel1, Pramel13, Prdm1, Prdm14, Prdm5, Prkaa2, Prkcg, Prl2c5, Prss35, Prxl2a, Ptcd3, Ptgs2, Ptprd, Pwwp3b, Pmp22, Pygl, Radx, Rasef, Rasgef1a, Rasgrp1, Rasgrp3, Rbm44, Rbms1, Rbpj, Ret,
Retsat, Rhox13, Rhox9, Rigi, Rmnd5a, Rnf17, Rnf213, Rnf39, Rpl10l, Rtl8a, S100a6, Sat1, Satb2, Scml2, Scrn1, Sema3a, Sema3c, Spic, Serpinb9b, Sfmbt2, Sgce, Spp1, Six1, Skap2, Slc15a1,
Slc25a31, Slc2a3, Slc30a2, Slc31a2, Slc35f5, Slc40a1, Slc43a3, Slc4a5, Slc9b1, Slco4c1, Slit2, Smarcad1, Smc1b, Snai2, Snord115, Snord116, Sntb1, Sohlh2, Sprr2a1, Sprr2a2, Srgn, St8sia1, St8sia6, Stag3, Stard8,
Steap3, Stk31, Stmn2, Syce1, Sycp2, Sycp3, T, Tacstd2, Tax1bp1, Tbx15, Tbx20, Tbx3, Tcaf2, Tcl1, Tcp11x2, Tdrd12, Tet2, Tex11, Tex19.1, Tfap2a, Tfap2c, Tfcp2l1, Tfpi, Tgfb2, Tgfbi,
Tgoln2, Thbs1, Themis, Timp3, Timp4, Tlcd4, Tm4sf1, Tmsb4x, Tprkb, Trap1a, Trav19, Trim12c, Trim30a, Triml2, Tslp, Ttll7, Txnip, Txnrd3, Upp1, Utp14a, Uty, Vgll3, Vim, Xlr, Xlr3b,
Xlr4c, Xlr5a, Zbtb10, Zc3hav1, Zdhhc9, Zfp185, Zfp229, Zfp42, Zfp57, Zfp600, Zfp640, Zfp677, Zfp800, Zfp980, Zfy1, Zic1, Zscan4b

Down-regulated or lower (183):
4930429B21Rik, 5730507C01Rik, A130014H13Rik, Aadac, Aadat, AF357355, Akr1e1, Ankrd10, Ankzf1, Arv1, Asb4, Astn1, B930036N10Rik, Brf2, Calcr, Camsap3, Capn2, Casp3, Cbr3, Cdk6, Cdkn1b, Chac1, Chst1, Cmtr2, Cnn1,
Cpt1b, Cpt1c, Crebzf, Crmp1, Cthrc1, Ctxn1, Cyp2b23, Dcaf4, Ddx28, Dhps, Dhrs7, Dhx38, Dnmt3b, Dtx3, Eed, Erdr1x, Etv1, Fanca, Fbxo44, FUT10, Fv1, Fzd2, Fzd7, G530011O06Rik, G730007D18Rik,
Gas5, Gm3579, Gng3, Gpr137b, Gpr75, Gpt2, H13, H1f3, H2ac4, H2bc8, H3c15, Herpud1, Hltf, Ifi30, Jund, Kcnh8, Kcnn2, Kctd3, Klhdc4, Meg3, Mid1, Miip, Mir134, Mir154, Mir18,
Mir19a, Mir300, Mir302a, Mir302b, Mir302c, Mir302d, Mir323, Mir329, Mir367, Mir377, Mir380, Mir382, Mir410, Mir411, Mir485, Mir487b, Mir495, Mir539, Mir541, Mir543, Mir668, Mmp15, Mrps14, Msi1, Msmo1,
Mtcl3, Mthfd2l, Mvd, Myb, Nap1l2, Nes, Nnat, Nod1, Nsl1, Nt5e, Nudt10, Numb, Olig1, Olig2, Pcsk2, Pdp2, Phtf1os, Pigm, Plce1, Pou3f1, Ppm1n, Psen1, Purg, Rab25, Rab33a,
Raet1a, Rfxank, Rian, Rln3, Rps13, Rps23rg1, Rragb, Rxrg, Sall2, Scd1, Sdc2, Sema6a, Sft2d2, Sfxn4, Siah1a, Slc1a5, Slc20a2, Slc6a14, Slc6a9, Snora69, Snord14e, Snord1b, Snord34, Snord37, Snord38a,
Snord52, Snord58b, Snord61, Sox11, Spred3, Spta1, Stk39, Stox2, Syt11, Syt5, Tagap1, Tarbp1, Tbc1d12, Thap11, Thap2, Tmem267, Trappc5, Trim12a, Trmt1, Ttc23, Txnl4b, Ufc1, Uggt2, Ugt8a, Vamp4,
Vaultrc5, Vrtn, Zfp358, Zfp442, Zfp617, Zfp866, Zfp882, Zhx2
